Organism: Mus musculus
Source: KEA3, kinase perturbations GEO library
Content: genes that change after a single kinase is perturbed (GEO study)

Genes (479):
2900022M07Rik, A830080L01Rik, Tmem163, Klra8, Tmod4, A130006I12Rik, Miox, D530017H19Rik, Tbxas1, Zfp599, Ppm1e, Glrp1, Styk1, Dep1, Prss16, D030041H20RIK, Rpl39l, Hdc, D8Ertd51e, 2810040C05Rik, GM19512, Gm10762, AW493563, Ppp1r3b, Hpn,
Ankle1, Shank2, Gm9648, Zfp90, D8Ertd124e, Rnf216, Siglech, Xylt2, Wee1, Syne3, Trnp1, GM10003, Unc5a, Oplah, 4930478L05Rik, Klhl8, Oas1b, 3110035G12Rik, Lbp, Espl1, Igkv6-25, Mpi, 9030417H13Rik, D6Ertd234e, Tnfsf14,
Klrb1c, Zbtb32, Cemip2, Edaradd, Tgfb1i1, Ermap, Hspa4l, Ccnb2, Zfp407, Rita1, 9630019E01Rik, Gstm5, Bcam, 1500002I01Rik, Fsd2, 5430427G11Rik, Ube2c, Hspb1, H4c2, Iigp1, Cxcl10, Slc31a2, Nkiras2, Apol9b, Adam8,
Zdhhc23, Rdh5, Cenps, C77691, Aph1c, Reep2, Uaca, Sprr2a1, 9430013L14Rik, Plcg2, D15Ertd55e, Cenpi, Ptgr1, D8Ertd54e, St6galnac3, Hmmr, Crybg2, D1Ertd75e, D13Ertd666e, Klrg2, 4930519N06Rik, Slc18a2, A630035D09Rik, 3830408C21Rik, Ube2o,
Zfp626, Pcbd1, D2Ertd127e, 9030601B04Rik, B230303O12Rik, Mastl, Mnd1, D8Ertd56e, C85319, Gtf3c1, Ighg1, Mela, C76628, Tmem86a, 2900046D03Rik, Tyrobp, Grhl1, 0610038B21Rik, D3Wsu167e, Mgme1, Gm38457, Ipo13, LOC100505026, Ifrd2, Omd,
BC065397, Tdp1, Lats2, B3GNT1, Gm20555, 4930466K18Rik, Pilrb1, 2610024D14Rik, D230038C21, Ppp2r3d, A230061C15Rik, Tmem117, Sfrp2, Pimreg, 2010300F17Rik, Zfp169, Pxmp2, Crtap, C230076A16Rik, Pdcd1, Ch25h, Gm19531, Mx2, Slc5a3, Morn3,
4930506C21Rik, C920008N22Rik, Pbk, Trub1, LOC100503057, Pctp, Gsta4, Cyp4v3, 5830485P09Rik, Rbm3os, Igkv5-39, Ttk, Kif4, Mov10, 4931413K12Rik, Muc1, LOC552882, Fgd1, Cenph, 9430087J23Rik, Slc25a2, Igkv8-30, 9430083A17Rik, Tmprss5, C80120,
Amacr, Ankrd61, C80068, Aknaos, Gad1os, Pik3cb, Paqr9, Cdc25c, Rbmxl2, Esyt3, Slc48a1, Il12rb2, Ptprv, Gm614, Havcr2, Tdrkh, Prdm1, 2310029O18Rik, Trip13, AW049021, Spmip4, Pars2, 4930517J16Rik, Spry4, Tmem170,
Vmn2r26, Mir1949, Metrnl, C76662, Tfec, Dmac2l, Nmur1, Gm16489, Rnaset2a, Hmg20b, Tnf, B430007K19RIK, LOC548102, Arhgdig, Msantd5f10, Dync2h1, C78115, Setmar, Tbc1d22bos, Fmnl2, 5330411O13Rik, Maged1, Klre1, Mbd5,
Traf4, Marchf3, Tiaf2, Dag1, Pik3r3, Nsun6, Gzma, GM19888, Cyp2r1, 5730406G12Rik, Tsx, Cklf, 4930581F22Rik, Ehbp1, 4932442E05Rik, 1700066D14Rik, Xrcc3, Csf2ra, Insyn2b, Mcts2, Hebp1, Esm1, 2610028D06Rik, Melk, 4930579F01Rik,
C78505, 4933440N22Rik, Homer1, Gm17249, Coprs, Cdkn3, 6030422H21Rik, 4833413G10Rik, Perp, 6720454L07Rik, Rhd, LOC100045796, D15Ertd509e, Ighm, Gzmk, LOC100047123, Lcn9, Lgals3, Gm3579, Cpvl, Josd2, Vegfb, Ifit1, Atf7ip, 2310043M15Rik,
Shisa2, Ccno, Aym1, Spata33, Cdca7, Tex52, Maml2, Ccna2, 9430069I07Rik, Ckap2l, Wnt3a, Ncapg, Cylc2, Npb, Cdc42ep4, Plk1, C80425, Vegfa, C76554, Clec4a2, Gm13889, Tbc1d8, Impg1, C79256, Ccdc51,
Pwwp4a, 1110020A21Rik, Gm5129, Dkkl1, BC005685, Gm17767, Megf11, 4930555F03Rik, Ahsp, Gm4876, Gzmc, A930007D18Rik, Cysltr2, Ribc1, 2010003K10Rik, D17H6S56E-5, Fnip2, Ncaph, Igf1os, Cep78, Ccrl2, Ces2g, Dpm3, Ccdc171, Prickle1,
Gstz1, P2ry14, Asns, Brip1, Serpine2, Spc24, Cdkn1a, 5830462O15Rik, Pnma1, Mitf, Atp23, Retn, Ccdc121, 5730453C05Rik, Shcbp1, 1700012D01Rik, Arhgef39, Gtse1, A230071A22Rik, 9330112F22Rik, 4930532J02Rik, AA408650, Gzmb, Pwwp2b, Nuak2,
9130221J17Rik, AI449595, Arhgef4, Igh-VJ558, Zfp446, Jchain, Klf1, BC068281, Dnaaf19, Mdrl, 2810427A07Rik, Dmrt1, 6030427F01Rik, Nfe2, LOC74457, Knl1, Ube2d-ps, Srp54b, Prr11, Tmem74b, AI450241, 4931429L15Rik, Scg3, Sox15, Lman2l,
Tsc2, Cd83, Tnn, IMAGE:619641, Blvrb, C77949, Gan, 8030448K23Rik, C430042M11Rik, Tlcd1, Oasl1, Zfp955b, Tspoap1, Lrrc20, Proca1, Cyp2c68, LOC433053, D230019N24Rik, Tnnt3, Ifitm3, Igkv6-23, Csrp2, Id1, Sertad3, Sgo1,
D5Wsu148e, Cenpe, Fam110a, Golga1, Rbm20, 4930405G09Rik, Rasa4, Tnfsf9, Cenpp, Dxz4, Pole2, Rbm12b1, Pmch, Fgf20, Nckipsd, 5031439G07Rik, C78282, Plbd2, Klrc3, Fancm, Meltf, 4933411D12Rik, Swap70, Acap3, 9530004M16Rik,
Mest, Angptl7, 4933402E15Rik, Spag1, D7Ertd558e, Enkd1, 1700022A21Rik, D630030B22Rik, Dhrsx, 9530006C21Rik, Lpin2, Rhox4e, Hyal2, Atp2a1, Mapk13, Clhc1, Tmem218, LOC497255, 5830445D09Rik, Rsad2, Mcm10, Nuf2, Tlr6, Ier3, Ifitm1,
L2hgdh, Gtpbp8, D9Wsu90e, Cpne2, Ttc36, Dcpp3, 2210011K15Rik, Lamb3, Pck2, Fhit, Sh2d4b, D930050J11, Pomt1, Acp3, Slc7a3, C030009O12Rik, Kcnk7, D15Wsu126e, Stx19, D10Wsu159e, Cdc6, Rad51, Slc5a6, Caprin2, Pdzk1,
AU015603, Kyat3, Slfn4, Xlr3b, Slc35d3

Set: ALK KD MOUSE GSE53388 SAMPLE 2315
